Organism: Homo sapiens
Source: Harmonizome dataset LINCS L1000 CMAP Chemical Perturbation Consensus Signatures
Set type: small molecule perturbation
Association: gene-small molecule associations by differential expression of gene following small molecule perturbation
Measurement: gene expression by L1000 assay

Increased expression (38):
ICAM1, CSPP1, TERT, COG2, CPM, NDP, RAP1GAP2, QPRT, HSD11B1, RAB20, PSME1, IFT74, RNF167, PSME3IP1, CRYM, GUF1, FAR2, GJB1, TEX11, VCX2, DOC2A, STS, SMAD3, C1R, BCAS1,
TTC38, KIAA0319, SLC26A6, LINC02249, ELMO3, TPPP, ARHGAP26, ZNF35, ASPHD1, HAND2, AIRE, DHCR24, HNF4G

Decreased expression (48):
CCNB1 TPT1 DNAJC9 GNAS BACH2 RPS5 CDC25B BTF3 HEBP2 CASP2 ZFHX4 PRPSAP1 LRRC37A3 PCBP2 MYH8 SLC5A5 ZNF467 ZNF750 UBOX5 OR6A2 TM9SF2 UXT S1PR4 NUP205 ATP1B1
DHX29 SNX17 CUL1 RPS20 PHC3 RPL4 RAB4A EEF1A1 NDUFC1 TRAF3IP3 RPLP0 CRLF3 NACA CUL3 PPP2CA SYNCRIP PAK2 CD79B ADAM5 ARHGEF38 RBM26 MED13 CNR2

Gene set: BRD-K82392710
